CPC014 HCC515 6H-BRD-U64289953-10.0
Homo sapiens, Enrichr library LINCS L1000 Chem Pert

Set type: genes differentially expressed after treatment with a drug or compound
Resource: https://clue.io/

Up-regulated or higher (59):
- ALG8 (ALG8 alpha-1,3-glucosyltransferase)
- AMDHD2 (amidohydrolase domain containing 2)
- ANKRD26 (ankyrin repeat domain 26)
- APOE (apolipoprotein E)
- AQP1 (aquaporin 1 (Colton blood group))
- BATF (basic leucine zipper ATF-like transcription factor)
- BAZ2A (bromodomain adjacent to zinc finger domain 2A)
- BIRC5 (baculoviral IAP repeat containing 5)
- C6orf47 (chromosome 6 open reading frame 47)
- CCND2 (cyclin D2)
- CD44 (CD44 molecule (IN blood group))
- CEP104 (centrosomal protein 104)
- CES2 (carboxylesterase 2)
- CHRDL1 (chordin like 1)
- CIZ1 (CDKN1A interacting zinc finger protein 1)
- CLCN7 (Cl-/H+ antiporter 7)
- CLPB (ClpB family mitochondrial disaggregase)
- CLTA (clathrin light chain A)
- CNOT3 (CCR4-NOT transcription complex subunit 3)
- CNOT8 (CCR4-NOT transcription complex subunit 8)
- COQ8A (coenzyme Q8A)
- CR2 (complement C3d receptor 2)
- DSG2 (desmoglein 2)
- DYNLL1 (dynein light chain LC8-type 1)
- ELF5 (E74 like ETS transcription factor 5)
- EML3 (EMAP like 3)
- EP400 (E1A binding protein p400)
- EPB41L2 (erythrocyte membrane protein band 4.1 like 2)
- EPS8L1 (EPS8 signaling adaptor L1)
- FRS2 (fibroblast growth factor receptor substrate 2)
- GNB5 (G protein subunit beta 5)
- GUCY1B1 (guanylate cyclase 1 soluble subunit beta 1)
- GUCY1B2 (guanylate cyclase 1 soluble subunit beta 2 (pseudogene))
- HDC (histidine decarboxylase)
- HFE (homeostatic iron regulator)
- HIC2 (HIC ZBTB transcriptional repressor 2)
- HSPH1 (heat shock protein family H (Hsp110) member 1)
- HUS1 (HUS1 checkpoint clamp component)
- IFI44L (interferon induced protein 44 like)
- IGHM (immunoglobulin heavy constant mu)
- ITGB5 (integrin subunit beta 5)
- ITIH4 (inter-alpha-trypsin inhibitor heavy chain 4)
- KLHL9 (kelch like family member 9)
- MAN2B1 (mannosidase alpha class 2B member 1)
- MELK (maternal embryonic leucine zipper kinase)
- NAXD (NAD(P)HX dehydratase)
- NOTCH1 (notch receptor 1)
- PPP4C (protein phosphatase 4 catalytic subunit)
- PTK2B (protein tyrosine kinase 2 beta)
- SPP1 (secreted phosphoprotein 1)
- SULT1E1 (sulfotransferase family 1E member 1)
- TCF12 (transcription factor 12)
- UTP14A (UTP14A small subunit processome component)
- VIPAS39 (VPS33B interacting protein, apical-basolateral polarity regulator, spe-39 homolog)
- XK (X-linked Kx blood group antigen, Kell and VPS13A binding protein)
- ZNF821 (zinc finger protein 821)
- ZNF83 (zinc finger protein 83)
- ZNF862 (zinc finger protein 862)
- ZNF91 (zinc finger protein 91)

Down-regulated or lower (34):
CDKN2D, BRF2, DAXX, SGF29, HESX1, NRL, AOX1, CLDN7, ACHE, FBXW10B, EMC7, B3GALT1, ARHGAP15, AQP8, OTUB1, CALM1, CD74, NOLC1, ABHD4, SATB1, CTRB2, GRM4, BAHCC1, DKK3, AQP1,
PHKB, GFER, LAX1, EHD1, GATA3, PRRC2C, APEH, ALDH3B1, GPAA1
